# ULK-101_LS 180

Organism: Homo sapiens
Source: Harmonizome dataset Tahoe Therapeutics Tahoe 100M Perturbation Atlas
Set type: drug perturbation
Association: gene-drug perturbation associations by differential expression of gene following drug perturbation
Measurement: gene expression by RNA-seq

ULK-101 perturbation in LS 180 cell line (Tahoe Therapeutics)

Increased expression (100):
- GAPDH (glyceraldehyde-3-phosphate dehydrogenase)
- HSP90B1 (heat shock protein 90 beta family member 1)
- PABPC1 (poly(A) binding protein cytoplasmic 1)
- NFAT5 (nuclear factor of activated T cells 5)
- FAT1 (FAT atypical cadherin 1)
- RPS6 (ribosomal protein S6)
- EGFR (epidermal growth factor receptor)
- LMO7 (LIM domain 7)
- HSP90AA1 (heat shock protein 90 alpha family class A member 1)
- TPM4 (tropomyosin 4)
- RPS8 (ribosomal protein S8)
- NDRG1 (N-myc downstream regulated 1)
- B2M (beta-2-microglobulin)
- ASPH (aspartate beta-hydroxylase)
- MT2A (metallothionein 2A)
- RPL23 (ribosomal protein L23)
- RPS19 (ribosomal protein S19)
- RPLP1 (ribosomal protein lateral stalk subunit P1)
- MYO1E (myosin IE)
- TXNIP (thioredoxin interacting protein)
- KTN1 (kinectin 1)
- PSD3 (pleckstrin and Sec7 domain containing 3)
- ERC2 (ELKS/RAB6-interacting/CAST family member 2)
- ENO1 (enolase 1)
- FTL (ferritin light chain)
- CALR (calreticulin)
- AFF1 (ALF transcription elongation factor 1)
- MED13 (mediator complex subunit 13)
- SLC12A2 (solute carrier family 12 member 2)
- EXT1 (exostosin glycosyltransferase 1)
- PITPNC1 (phosphatidylinositol transfer protein cytoplasmic 1)
- PCBP2 (poly(rC) binding protein 2)
- RPL12 (ribosomal protein L12)
- PKM (pyruvate kinase M1/2)
- MUC6 (mucin 6, oligomeric mucus/gel-forming (gene/pseudogene))
- P4HB (prolyl 4-hydroxylase subunit beta)
- GPRC5A (G protein-coupled receptor class C group 5 member A)
- RPS23 (ribosomal protein S23)
- RPS25 (ribosomal protein S25)
- S100A10 (S100 calcium binding protein A10)
- RPLP0 (ribosomal protein lateral stalk subunit P0)
- SVIL (supervillin)
- RPS27 (ribosomal protein S27)
- MACF1 (microtubule actin crosslinking factor 1)
- FNDC3B (fibronectin type III domain containing 3B)
- HNRNPA1 (heterogeneous nuclear ribonucleoprotein A1)
- RPS14 (ribosomal protein S14)
- SPDYA (speedy/RINGO cell cycle regulator family member A)
- CD55 (CD55 molecule (Cromer blood group))
- TPT1 (tumor protein, translationally-controlled 1)
- CRIM1 (cysteine rich transmembrane BMP regulator 1)
- ITGA2 (integrin subunit alpha 2)
- HIVEP2 (HIVEP zinc finger 2)
- ZSWIM6 (zinc finger SWIM-type containing 6)
- RPL7A (ribosomal protein L7a)
- ERO1A (endoplasmic reticulum oxidoreductase 1 alpha)
- DCBLD2 (discoidin, CUB and LCCL domain containing 2)
- ARIH1 (ariadne RBR E3 ubiquitin protein ligase 1)
- PTEN (phosphatase and tensin homolog)
- ACTG1 (actin gamma 1)
- PHLDA1 (pleckstrin homology like domain family A member 1)
- FBXO11 (F-box protein 11)
- LGR4 (leucine rich repeat containing G protein-coupled receptor 4)
- PDIA3 (protein disulfide isomerase family A member 3)
- LDHA (lactate dehydrogenase A)
- EEF1G (eukaryotic translation elongation factor 1 gamma)
- ATP2B1 (ATPase plasma membrane Ca2+ transporting 1)
- MAML3 (mastermind like transcriptional coactivator 3)
- EZR (ezrin)
- GAREM1 (GRB2 associated regulator of MAPK1 subtype 1)
- RPS11 (ribosomal protein S11)
- PDE4D (phosphodiesterase 4D)
- RPS16 (ribosomal protein S16)
- AKAP13 (A-kinase anchoring protein 13)
- RPS6KA5 (ribosomal protein S6 kinase A5)
- EPS8 (EGFR pathway substrate 8, signaling adaptor)
- PTPRK (protein tyrosine phosphatase receptor type K)
- GBE1 (1,4-alpha-glucan branching enzyme 1)
- CEMIP2 (cell migration inducing hyaluronidase 2)
- ISG15 (ISG15 ubiquitin like modifier)
- APLP2 (amyloid beta precursor like protein 2)
- RPS13 (ribosomal protein S13)
- ERBIN (erbb2 interacting protein)
- PGK1 (phosphoglycerate kinase 1)
- RPL15 (ribosomal protein L15)
- TGFBR3 (transforming growth factor beta receptor 3)
- S100A6 (S100 calcium binding protein A6)
- S100A9 (S100 calcium binding protein A9)
- RPL8 (ribosomal protein L8)
- VMP1 (vacuole membrane protein 1)
- AREG (amphiregulin)
- VEGFA (vascular endothelial growth factor A)
- JARID2 (jumonji and AT-rich interaction domain containing 2)
- SQSTM1 (sequestosome 1)
- DNAJC3 (DnaJ heat shock protein family (Hsp40) member C3)
- RPS4X (ribosomal protein S4 X-linked)
- HERC4 (HECT and RLD domain containing E3 ubiquitin protein ligase 4)
- UGCG (UDP-glucose ceramide glucosyltransferase)
- SIK3 (SIK family kinase 3)
- RPL34 (ribosomal protein L34)

Decreased expression (100):
SLC7A11, GPHN, NPSR1, MDM2, VCL, PIGR, CEMIP, NALF1, NCOR1, FLNB, NFIA, RNF43, EPCAM, SCD, PCDHB16, RRBP1, ANXA2, IARS1, TFRC, GSK3B, TNS4, SREBF2, HSPA5, ITGA6, RBM39,
DERA, TBC1D22A, WDR43, PRAG1, PRRC2C, ETNK1, GDF15, PPP2R2A, HSD17B12, ANKRD10, TAF1D, OGA, CDC42BPA, AP3B1, KDM3A, SHROOM3, ACTN4, HEPH, HDAC2, SLC20A2, PRSS3, H1-0, CTBP2, CAB39, ARHGAP32,
INSIG1, FUT8, SETD5, TIPARP, MYH9, ABHD17C, MARCHF6, MUC17, BCAT1, TNKS, TMEM123, TKT, MON2, PNISR, SREK1, PTPN4, GARS1, SOS1, LBR, EWSR1, MED13L, PKP2, MBD5, IER3, MUC5AC,
FAM13A, NEMF, ITPR2, KIF5B, ROCK2, CD46, ATP5F1B, RAB1A, WWC1, KIAA1217, LOC102724023, GPA33, WDR45B, PTMA, LIPG, CNOT1, TNFRSF10B, THOC2, ETV6, FTH1, PPP6R3, GPCPD1, METTL15, MECOM, CDK6
